Gene set: LJP005 BT20 3H-radicicol-10
Species: Homo sapiens
Database: Enrichr library LINCS L1000 Chem Pert
Set type: genes differentially expressed after treatment with a drug or compound
Resource: https://clue.io/

Up-regulated or higher (71):
- ARC (activity regulated cytoskeleton associated protein)
- ASNS (asparagine synthetase (glutamine-hydrolyzing))
- ATF4 (activating transcription factor 4)
- AVPI1 (arginine vasopressin induced 1)
- BAG3 (BAG cochaperone 3)
- CHAC1 (ChaC glutathione specific gamma-glutamylcyclotransferase 1)
- CHORDC1 (cysteine and histidine rich domain containing 1)
- CRELD2 (CRELD disulfide isomerase 2)
- CXCL1 (C-X-C motif chemokine ligand 1)
- DDIT3 (DNA damage inducible transcript 3)
- DDIT4 (DNA damage inducible transcript 4)
- DDX3Y (DEAD-box helicase 3 Y-linked)
- DLK1 (delta like non-canonical Notch ligand 1)
- DNAJA1 (DnaJ heat shock protein family (Hsp40) member A1)
- DNAJB1 (DnaJ heat shock protein family (Hsp40) member B1)
- DNAJB9 (DnaJ heat shock protein family (Hsp40) member B9)
- DUSP2 (dual specificity phosphatase 2)
- EGR1 (early growth response 1)
- EIF4A1 (eukaryotic translation initiation factor 4A1)
- FOSL1 (FOS like 1, AP-1 transcription factor subunit)
- GUSBP11 (GUSB pseudogene 11)
- H1-0 (H1.0 linker histone)
- HERPUD1 (homocysteine inducible ER protein with ubiquitin like domain 1)
- HMGCS1 (3-hydroxy-3-methylglutaryl-CoA synthase 1)
- HMOX1 (heme oxygenase 1)
- HSP90B1 (heat shock protein 90 beta family member 1)
- HSPA5 (heat shock protein family A (Hsp70) member 5)
- HSPA6 (heat shock protein family A (Hsp70) member 6)
- HSPA8 (heat shock protein family A (Hsp70) member 8)
- HSPH1 (heat shock protein family H (Hsp110) member 1)
- IDI1 (isopentenyl-diphosphate delta isomerase 1)
- IER2 (immediate early response 2)
- IER3 (immediate early response 3)
- IER5 (immediate early response 5)
- IFRD1 (interferon related developmental regulator 1)
- IGHD (immunoglobulin heavy constant delta)
- IGKC (immunoglobulin kappa constant)
- IGKV1-5 (immunoglobulin kappa variable 1-5)
- IGL (immunoglobulin lambda locus)
- IGLV3-19 (immunoglobulin lambda variable 3-19)
- IRS2 (insulin receptor substrate 2)
- JMJD6 (jumonji domain containing 6, arginine demethylase and lysine hydroxylase)
- JUNB (JunB proto-oncogene, AP-1 transcription factor subunit)
- KDM5D (lysine demethylase 5D)
- KLF4 (KLF transcription factor 4)
- LDLR (low density lipoprotein receptor)
- MAFF (MAF bZIP transcription factor F)
- MCL1 (MCL1 apoptosis regulator, BCL2 family member)
- ME1 (malic enzyme 1)
- MYBPC1 (myosin binding protein C1)
- NAV3 (neuron navigator 3)
- NKX3-1 (NK3 homeobox 1)
- NQO1 (NAD(P)H quinone dehydrogenase 1)
- NR4A1 (nuclear receptor subfamily 4 group A member 1)
- NR4A2 (nuclear receptor subfamily 4 group A member 2)
- PHLDA1 (pleckstrin homology like domain family A member 1)
- PLAUR (plasminogen activator, urokinase receptor)
- PMAIP1 (phorbol-12-myristate-13-acetate-induced protein 1)
- POU2AF1 (POU class 2 homeobox associating factor 1)
- PPP1R15A (protein phosphatase 1 regulatory subunit 15A)
- RSRC2 (arginine and serine rich coiled-coil 2)
- SERPINH1 (serpin family H member 1)
- SIK1 (salt inducible kinase 1)
- SOX9 (SRY-box transcription factor 9)
- STC2 (stanniocalcin 2)
- TESC (tescalcin)
- TOB1 (transducer of ERBB2, 1)
- VEGFA (vascular endothelial growth factor A)
- XBP1 (X-box binding protein 1)
- ZC3H12A (zinc finger CCCH-type containing 12A)
- ZFP36 (ZFP36 zinc finger CCCH-type)

Down-regulated or lower (27):
- APOLD1 (apolipoprotein L domain containing 1)
- BST2 (bone marrow stromal cell antigen 2)
- CADM1 (cell adhesion molecule 1)
- CCN3 (cellular communication network factor 3)
- CCNE2 (cyclin E2)
- CD44 (CD44 molecule (IN blood group))
- CD59 (CD59 molecule (CD59 blood group))
- CD93 (CD93 molecule)
- CDKN1B (cyclin dependent kinase inhibitor 1B)
- CRIP2 (cysteine rich protein 2)
- DYNC1I2 (dynein cytoplasmic 1 intermediate chain 2)
- ELN (elastin)
- F2RL1 (F2R like trypsin receptor 1)
- GOLT1B (golgi transport 1B)
- LAMP3 (lysosome associated membrane protein 3)
- MEIS1 (Meis homeobox 1)
- NFIB (nuclear factor I B)
- NFKBIA (NFKB inhibitor alpha)
- OLFM4 (olfactomedin 4)
- PEG10 (paternally expressed 10)
- SDC2 (syndecan 2)
- SLC39A8 (solute carrier family 39 member 8)
- STOM (stomatin)
- TFPI (tissue factor pathway inhibitor)
- TMT1A (thiol methyltransferase 1A)
- TNFSF10 (TNF superfamily member 10)
- TNS3 (tensin 3)
